# LJP005 MDAMB231 3H-PHA-665752-10

Organism: Homo sapiens
Source: Enrichr library LINCS L1000 Chem Pert
Set type: genes differentially expressed after treatment with a drug or compound
Resource: https://clue.io/

Up-regulated or higher (62):
- ACTC1 (actin alpha cardiac muscle 1)
- AGR2 (anterior gradient 2, protein disulphide isomerase family member)
- ANKRD10 (ankyrin repeat domain 10)
- ARL4C (ARF like GTPase 4C)
- ARMCX3 (armadillo repeat containing X-linked 3)
- ATF3 (activating transcription factor 3)
- BANK1 (B cell scaffold protein with ankyrin repeats 1)
- BASP1 (brain abundant membrane attached signal protein 1)
- BHLHE40 (basic helix-loop-helix family member e40)
- CCL18 (C-C motif chemokine ligand 18)
- CCL21 (C-C motif chemokine ligand 21)
- CDK2AP2 (cyclin dependent kinase 2 associated protein 2)
- CDKN1A (cyclin dependent kinase inhibitor 1A)
- CHRDL1 (chordin like 1)
- CLGN (calmegin)
- CSGALNACT1 (chondroitin sulfate N-acetylgalactosaminyltransferase 1)
- CYP1B1 (cytochrome P450 family 1 subfamily B member 1)
- DCLK1 (doublecortin like kinase 1)
- DDIT4 (DNA damage inducible transcript 4)
- DES (desmin)
- FADS1 (fatty acid desaturase 1)
- FMOD (fibromodulin)
- FOSB (FosB proto-oncogene, AP-1 transcription factor subunit)
- GEM (GTP binding protein overexpressed in skeletal muscle)
- GPX3 (glutathione peroxidase 3)
- HMGCS1 (3-hydroxy-3-methylglutaryl-CoA synthase 1)
- HSPB8 (heat shock protein family B (small) member 8)
- IFT57 (intraflagellar transport 57)
- IGFBP5 (insulin like growth factor binding protein 5)
- IGHM (immunoglobulin heavy constant mu)
- INSIG1 (insulin induced gene 1)
- ITIH5 (inter-alpha-trypsin inhibitor heavy chain 5)
- KLF4 (KLF transcription factor 4)
- KLHL41 (kelch like family member 41)
- LEF1 (lymphoid enhancer binding factor 1)
- LIMCH1 (LIM and calponin homology domains 1)
- MGP (matrix Gla protein)
- MTSS1 (MTSS I-BAR domain containing 1)
- MYCBP2 (MYC binding protein 2)
- NCAM1 (neural cell adhesion molecule 1)
- NFIL3 (nuclear factor, interleukin 3 regulated)
- NR4A1 (nuclear receptor subfamily 4 group A member 1)
- NR4A2 (nuclear receptor subfamily 4 group A member 2)
- NR4A3 (nuclear receptor subfamily 4 group A member 3)
- PDE4B (phosphodiesterase 4B)
- PDLIM3 (PDZ and LIM domain 3)
- PIR (pirin)
- PKIA (cAMP-dependent protein kinase inhibitor alpha)
- PPL (periplakin)
- PTGDS (prostaglandin D2 synthase)
- RPS6KA2 (ribosomal protein S6 kinase A2)
- SCNN1A (sodium channel epithelial 1 subunit alpha)
- SELE (selectin E)
- SIK1 (salt inducible kinase 1)
- SLC38A1 (solute carrier family 38 member 1)
- TCF4 (transcription factor 4)
- TMSB15A (thymosin beta 15A)
- TNC (tenascin C)
- TPM1 (tropomyosin 1)
- USP6NL (USP6 N-terminal like)
- VEGFA (vascular endothelial growth factor A)
- ZNF331 (zinc finger protein 331)

Down-regulated or lower (41):
- MAGEA3 (MAGE family member A3)
- PTX3 (pentraxin 3)
- AQP9 (aquaporin 9)
- DKK3 (dickkopf Wnt signaling pathway inhibitor 3)
- DCK (deoxycytidine kinase)
- MICAL2 (microtubule associated monooxygenase, calponin and LIM domain containing 2)
- PTPRO (protein tyrosine phosphatase receptor type O)
- KRT19 (keratin 19)
- SLC38A2 (solute carrier family 38 member 2)
- PSRC1 (proline and serine rich coiled-coil 1)
- GLIPR1 (GLI pathogenesis related 1)
- CX3CR1 (C-X3-C motif chemokine receptor 1)
- SLC16A3 (solute carrier family 16 member 3)
- ANPEP (alanyl aminopeptidase, membrane)
- PON2 (paraoxonase 2)
- MBOAT7 (membrane bound acylglycerophosphatidylinositol O-acyltransferase MBOAT7)
- CCND2 (cyclin D2)
- DHRS2 (dehydrogenase/reductase 2)
- SLC16A1 (solute carrier family 16 member 1)
- KRT18 (keratin 18)
- SPP1 (secreted phosphoprotein 1)
- COL5A2 (collagen type V alpha 2 chain)
- GNAI1 (G protein subunit alpha i1)
- MAGEA12 (MAGE family member A12)
- MYBL1 (MYB proto-oncogene like 1)
- CAMK2N1 (calcium/calmodulin dependent protein kinase II inhibitor 1)
- RPS5 (ribosomal protein S5)
- HOXB6 (homeobox B6)
- FST (follistatin)
- ADRB2 (adrenoceptor beta 2)
- SRSF6 (serine and arginine rich splicing factor 6)
- NIBAN1 (niban apoptosis regulator 1)
- FGFR3 (fibroblast growth factor receptor 3)
- THBS1 (thrombospondin 1)
- HOXB2 (homeobox B2)
- SOWAHC (sosondowah ankyrin repeat domain family member C)
- AQP3 (aquaporin 3 (Gill blood group))
- FOSL1 (FOS like 1, AP-1 transcription factor subunit)
- MAGEA6 (MAGE family member A6)
- IL1B (interleukin 1 beta)
- RHOBTB3 (Rho related BTB domain containing 3)
